Organism: Mus musculus
Source: Enrichr library Disease Perturbations from GEO
Set type: genes differentially expressed in disease samples or models against controls
Resource: http://www.ncbi.nlm.nih.gov/geo/

Up-regulated or higher (316):
Gstz1, Herpud1, Hspa5, Atp5po, Thrsp, Lcat, Upp2, Pcbd1, Sds, Ndufb8, C8b, Uba52, Fabp1, Mat1a, Tmbim6, Igfals, Pah, Slc27a5, Rps15a, Cox5b, Igfbp4, Rpl15, Gapdh, Rpl35a, Slc25a3,
Eci2, Gabarapl1, Nit2, Cox6b1, Rpl17-ps10, Serpina1c, Rps26, Tmem147, Ftcd, Hsd3b5, Ppara, Gpx4, Fau, Mgst1, Hba-a2, Fetub, Ugt2b34, Nudt7, Gm16374, Calr, Ahsg, Rpl34, Chchd2l2, Rps18, Hsd17b4,
Serpinc1, Aldh2, Angptl3, Slc37a4, Idh1, Dgat2, Cox8a, Fxyd1, Ehhadh, Trf, Apoa2, F2, Fmo5, Gstp1, Rpl26, Ass1, C3, Ldha, Eef2, Ndufa7, Cyp2d13, Fads1, Apoc4, Adipor2, Aqp9,
Ndufa3, Cyp2f2, Tmem205, Rps11, Atp5mk, Suclg1, Hbb-b1, Cyp2e1, Ninj1, Lrp1, Ndufb9, Ddt, Aldh4a1, Hmgcs2, Slc25a23, Rpl9, Gm8225, Aldob, Serpinf1, Gys2, Alb, Ahcy, Gm5805, Cyp2a12, Rps10,
Agxt, Adh1, Msrb1, Etfdh, Sdhd, Rpl7a, Cyp2c29, Slc27a2, Ndrg2, Fads2, Ptms, Apoh, Hsd3b7, Eif1, Cox6a1, Hpd, C4b, Eif5a, Ifitm2, Rtl8a, Ces2a, Prodh, Cyp2d26, Azgp1, Cdo1,
Pemt, Gstm1, Gm12508, Abcb11, Rida, Ebp, Cox6c, Rgn, Orm1, Acox1, Rack1, Inmt, Gc, Sod1, Rps15, Apob, Uqcrc1, Fgg, Hsd17b6, Mtarc1, Rdh7, Itih4, Ech1, LOC100048552, Ephx2,
Kyat3, Aldh9a1, Hspa8, Mup3, 0610005C13Rik, Pon1, Acaa2, Gm10269, Ndufa6, Got2, Etfb, Rps14, Slc10a1, Pnpo, Cebpa, Nat8f1, C2, LOC630855, Rpl37a, Atp5mc3, Kng1, Ephx1, Rplp1, Aox3, Itih1,
Selenop, Rpl10, Rbbp4, Glo1, Serpina1a, Rps7, Fgb, Cycs, Rpl10a, Por, Srebf1, Naca, Vamp8, Keg1, Serpina3k, Fga, Rpl18, Ces1f, Hsd17b11, Vkorc1, Hagh, Rpl4, Ftl1, Ugt2b1, Uroc1,
Psmb7, Acadvl, Rps29, Fmo1, Uqcr11, Ndufs2, Stmp1, Cat, Dbp, Apoa5, Cox4i1, Ndufa11, Uox, Rpl28, MARC2, Akr1c14, Hacd3, Rpl37rt, Phlda1, Mug3-ps, Cyp2c70, Ndufv3, Gpx1, Rps16-ps2, Rps23,
C8g, Proc, Cyp2a5, Apoc3, Apoe, Cyp2d9, Mug1, Rps6-ps4, Serpind1, Atp5mf, Haao, P4hb, Rps18-ps6, Creb3l3, Mrpl30, Serpinf2, Fah, Chchd10, Serpina6, Eef1g, Chmp1a, Gm6402, Ces3b, Apoc2, Rps5,
Dap, Ndufa13, Hamp, Apoc1, Cox7a2, Hsd11b1, Ttr, Mif, Col18a1, Atp5me, Cyp2c23, Gnmt, Rpl36al, Rpl13a, Cps1, Adtrp, Cyc1, Itih3, Gjb2, Dmac1, Eef1a1, Rps2, Pebp1, Apoa1, Rbp4,
Trp53inp2, Hrg, Rpl19, Slc38a3, Clptm1, Ifitm3, Lamp1, Cyp2d10, Rplp2, C9, Gm12481, Aldh1a1, Atp5f1a, Cyp26a1, Hgd, Rpl38, Gjb1, Clu, Ambp, Tmt1b, Akr1c6, Asgr1, LOC100044627, Stard10, Cyp2d22,
Hadha, Retreg2, Afm, Inhca, Igfbp2, Arg1, Mup10, Tat, Serpina1b, Vtn, Abhd14b, Cox7c, Rpl41, Reep6, Ttc36, Slc2a2

Down-regulated or lower (284):
Atp5pf Gdi2 Coq5 Sephs2 Hsp90aa1 Lgals3bp Gbp6 Gm6788 C1s1 Ifit1 Gbp7 Mttp Cyp8b1 Gpam Gm2710 Ppib Pnp Gm3150 Nutf2 1200015M12Rik Phyh Sar1b Mup7 Selenow Ppa1
Ugt2a3 Ndst1 Hsp90ab1 Ptma Ndufa12 Dbi Nat8 H3f3b Pzp2 Ubb-ps Rpl39 Gng5 Gbp2 Psen2 Rps27l Aldh1a7 Mbl2 Morf4l1-ps1 Tomm6 Ppargc1b Tgm2 Rps27a Fbp1 Pepd Hacd2
Mpc2 Acat2 Plg Lypla2 Taldo1 Npc2 H2-Aa Gk Sord Tmem126a Mpeg1 Gm13430 Cmip Rps20 Nab1 Rnf149 Chchd2 Atp5f1c Tceal9 Amy1 Cyp3a11 LOC100504949 Apon Ubc Cd1d1
Uqcrc2 Cth Aifm1 Atp5pd Slc26a1 Nipsnap3b Itm2b Rps27rt Cxcl9 Itih2 Eif4g2 Mrfap1 Comt H2bc4 Igf1 Cp Acadm Crot Gsdme Grn Vps4b Mrpl2 Igtp Rbbp7 Klf9
Rps3 Arpc2 Gclc Tug1 Qdpr Insig2 Gm10268 Idi1 Gm7536 2600001M11Rik Cyp3a25 Rnase4 Ifi47 Ctse Larp4b AW112010 Ddx1 Oaz1 Ces2e Rsad2 Jund Cyp2c50 Rbm7 Gclm Actb
Slc38a2 Adh4 Tmsb4x Chchd1 Cyp4a12a Scly Serbp1 Saraf Atp5pb Rnf128 Psma3 Pgrmc1 Ces2g Cd164 Pacsin2 Dnase2a Rpl22l1 Pabpn1 Arf1 Ran B2m Dcn Gstk1 Tsc22d1 Tubb2a
LOC100503055 Sash1 F13b Tuba1b Plin2 Stat1 3930401B19Rik Evi5 Ywhab Adh5 Tdo2 Cyp4v3 Eif3i Cyp2c54 Sparc Pgk1 Tlcd2 Cald1 Uqcrb Hint1 Ces2c Aco1 Cct2 Ca3 Cyp2c39
Syap1 Dbt Cacybp Aldh1l1 Taf9-ps Serpina3m Ppp1ca Ly6a Nsdhl Tfpi2 Tspan31 Plac8 Elovl5 Ndufa10 Pcna Slc35b1 Hadh Fgl1 Iigp1 Tma7 GM3601 E430024C06RIK Ctsl Tgtp1 H2-L
Paics Eif3e Cxcl1 Suclg2 Ptprf Hars1 Dpyd Macroh2a1 Mbnl1 Clta Prdx1 Csad Rps8 Rpl17-ps9 GM19420 Rnaset2a Zfp207 Cmtm8 Fabp2 Tpt1 Rps28 Dhcr7 Calm1 Pnp2 Cyp27a1
Micos10 Creg1 Gsta3 Ero1a Bhmt Hibadh Stx4a Rab5if Ctss Hmgcs1 Krt8 Actg1 LOC100504128 Hsp90b1 Mt2 Nfkbia BC023105 Hprt1 Sptan1 Ece1 G3bp2 Rpl3 LOC100503721 Ndufab1 Timm17b
Hpx Ndufs7 Gas2 Serping1 Psmd14 Slc40a1 Hsd17b2 Mdh2 Tuba4a Ces1c Oat Gm19579 Steap4 Cdkn1a Apoa4 Lamp2 GM19558 Mt1 Zmpste24 Bhmt2 Fth1 Lcn2 Rpa1 Eprs1 Pafah2
Tacc2 Psmd1 C6 Adk Hspd1 Ugt1a10 Cstb Tmem176b Mrpl45

Gene list: Hepatic lipidosis C0015695 mouse GSE5538 sample 10
Study: GSE5538
